# BRD-K04853698_LDN-193189_MCF7_24_h_3.33_um

Organism: Homo sapiens
Source: Harmonizome dataset LINCS L1000 CMAP Signatures of Differentially Expressed Genes for Small Molecules
Set type: small molecule perturbation
Association: gene-small molecule associations by differential expression of gene following small molecule perturbation
Measurement: gene expression by L1000 assay

Increased expression (58):
- 1060P11.3
- AAK1 (AP2 associated kinase 1)
- ABHD4 (abhydrolase domain containing 4, N-acyl phospholipase B)
- AQP3 (aquaporin 3 (Gill blood group))
- ARHGAP29 (Rho GTPase activating protein 29)
- C1QA (complement C1q A chain)
- C1QB (complement C1q B chain)
- C1S (complement C1s)
- CAB39 (calcium binding protein 39)
- CASP7 (caspase 7)
- CCN1 (cellular communication network factor 1)
- CXCL14 (C-X-C motif chemokine ligand 14)
- DNAJB9 (DnaJ heat shock protein family (Hsp40) member B9)
- DUSP1 (dual specificity phosphatase 1)
- EGF (epidermal growth factor)
- EPAS1 (endothelial PAS domain protein 1)
- F13A1 (coagulation factor XIII A chain)
- GBP1 (guanylate binding protein 1)
- GEM (GTP binding protein overexpressed in skeletal muscle)
- GUCY1A1 (guanylate cyclase 1 soluble subunit alpha 1)
- HMOX1 (heme oxygenase 1)
- HSPA1A (heat shock protein family A (Hsp70) member 1A)
- HSPA6 (heat shock protein family A (Hsp70) member 6)
- HSPH1 (heat shock protein family H (Hsp110) member 1)
- IFI27 (interferon alpha inducible protein 27)
- IGF2BP3 (insulin like growth factor 2 mRNA binding protein 3)
- ISG20 (interferon stimulated exonuclease gene 20)
- JUN (Jun proto-oncogene, AP-1 transcription factor subunit)
- KLF6 (KLF transcription factor 6)
- L1CAM (L1 cell adhesion molecule)
- LPIN1 (lipin 1)
- MAP7 (microtubule associated protein 7)
- ME1 (malic enzyme 1)
- MLLT11 (MLLT11 transcription factor 7 cofactor)
- MSN (moesin)
- MT1X (metallothionein 1X)
- MTUS1 (microtubule associated scaffold protein 1)
- MX1 (MX dynamin like GTPase 1)
- NEAT1 (nuclear paraspeckle assembly transcript 1)
- PALLD (palladin, cytoskeletal associated protein)
- PRRC2C (proline rich coiled-coil 2C)
- RAP1GAP (RAP1 GTPase activating protein)
- RELB (RELB proto-oncogene, NF-kB subunit)
- RETREG1 (reticulophagy regulator 1)
- RGCC (regulator of cell cycle)
- RND3 (Rho family GTPase 3)
- SAMD4A (sterile alpha motif domain containing 4A)
- SAT1 (spermidine/spermine N1-acetyltransferase 1)
- SEC61G (SEC61 translocon subunit gamma)
- SLC7A11 (solute carrier family 7 member 11)
- SNX11 (sorting nexin 11)
- SOD2 (superoxide dismutase 2)
- TMEM45A (transmembrane protein 45A)
- TNFAIP3 (TNF alpha induced protein 3)
- TUBB2A (tubulin beta 2A class IIa)
- TXNDC9 (thioredoxin domain containing 9)
- WSB1 (WD repeat and SOCS box containing 1)
- ZNF91 (zinc finger protein 91)

Decreased expression (35):
ADARB1 ADIRF AKR1C3 ALDH2 APLP2 CKB CSTA CXCL3 FBP1 G0S2 GJA1 GPD1L HSDL2 ID2 ID4 ISYNA1 LAPTM4B LOXL1 LTA4H MCM2 MET NREP NRIP1 PEG10 PKM
PPP1R3C PRKCD PTGDS RBP4 RFX5 SEMA3C SERPINA1 SERPINE2 TPM2 VCAN
